# CPC006 VCAP 24H-sb 216763-10.0

Organism: Homo sapiens
Source: Enrichr library LINCS L1000 Chem Pert
Set type: genes differentially expressed after treatment with a drug or compound
Resource: https://clue.io/

Up-regulated or higher (34):
IQGAP1, HHLA1, C6orf62, KIAA0485, CIZ1, NFIB, AURKA, PHC1, CHMP6, HLF, RBM6, MYO1F, HLTF, CD47, ABCD3, GPATCH1, CNOT7, CLTA, ASMT, ETF1, DSP, PVR, CDC14B, ASAH1, LINC00472,
HOMER2, DIPK2B, CACNA1I, NCK2, NR2E3, GATA3, CPNE6, ELK4, ARHGAP26

Down-regulated or lower (39):
CASP6, IFNW1, CTNNA1, UBE2J1, ZNF821, APOC4, DAXX, SMARCA4, PROS1, KCNJ13, CST8, CLCN7, FAT1, IDUA, KCNJ14, GPER1, AURKA, NUP210, LARP1, HOXD10, FUBP1, ATP2C1, GLS, DENR, DTX2,
APOBEC3A, AGK, KARS1, C5, CTTN, KRT5, LINC00574, TJAP1, NOSIP, AUP1, G6PC2, PSMB5, ACO2, ZNF862
